# Multi-Omics Approach Interferon-A-Mediated Beta GSE133221 1

Organism: Homo sapiens
Source: Enrichr library RNAseq Automatic GEO Signatures Human
Set type: genes differentially expressed between conditions of a GEO RNA-seq study

Up-regulated or higher (250):
ADAR, ADPRH, ADPRS, AIM2, AMBRA1, ANKFY1, ANO7L1, APOBEC3F, APOBEC3G, APOL1, APOL2, APOL3, APOL6, ARID5A, ARL5B, ATF3, ATXN7, AZI2, BATF2, BATF3, BCL2L13, BLZF1, BRCA2, BTN2A1, C6orf62,
CASP7, CCL8, CCND3, CD274, CD68, CD69, CDK17, CEACAM1, CFAP126, CGAS, CMPK2, CMTR1, CNP, COL19A1, CPEB2, CSRNP1, CSRNP2, CX3CL1, CXCL10, CXCL11, CXCL9, CYP2J2, CYREN, DCLRE1C, DCP1A,
DDX60, DDX60L, DHX58, DNAJA1, DTX3L, DYNLT1, EHD4, EIF2AK2, ELF1, ELOVL3, EPSTI1, ETS2, ETV6, ETV7, FAM76B, FBXO6, GANC, GBP1, GBP1P1, GBP4, GBP5, GIMAP2, GMPR, GNB4, GPBP1,
GPR180, GPR37, GRINA, GTF2B, GTPBP1, GTPBP2, HAPLN3, HDX, HELZ2, HERC5, HERC6, HSH2D, HSPB2-C11orf52, IFI16, IFI35, IFI44, IFI6, IFIH1, IFIT1, IFIT1B, IFIT2, IFIT3, IFIT5, IFNL3P1, IL18BP,
IL7, IRF1, IRF2, IRF7, IRF9, ISG15, ISG20, JADE2, JAK2, KBTBD2, KIAA0040, LAMP3, LAP3, LGALS17A, LGALS8, LPAR6, LRATD2, LYPD5, MAD2L1BP, MAK, MASTL, MAX, MCL1, MIER1, MLKL,
MMAA, MOB3C, MRPL17, MX1, MX2, MXD1, MYD88, N4BP1, NAT8, NBN, NMI, NOD1, NT5C3A, NUB1, OAS1, OAS2, OAS3, OASL, OGFR, OR52K3P, OTUD4, PABIR3, PARP12, PARP14, PARP9,
PDCD1, PHACTR4, PI4K2B, PLAAT4, PLEKHA4, PLEKHG7, PLSCR1, PML, PNPT1, PPP2R2A, PRICKLE4, PRKD2, PRR15, PSMB8, PSMB9, RAB19, RAB8B, RABGAP1L, RAD9A, RBCK1, RBM11, RBM43, RBM7, RBMXL1, RGS20,
RIGI, RIPK1, RMI2, RNF114, RNF19B, RNF213, RNF31, RP11-64C12.3, RP11-686D22.7, RSAD2, RTP4, S100PBP, S1PR2, SAMD9, SAMD9L, SAMHD1, SECTM1, SHFL, SHISA5, SIN3A, SLC25A28, SLFN5, SMTNL1, SOCS1, SP100,
SP110, STARD5, STAT1, STAT2, STOML1, STX17, TAGAP, TAP1, TAP2, TDRD7, THAP3, THEMIS2, TICAM1, TLDC2, TLK2, TLR3, TMEM140, TMEM62, TNFSF10, TRAFD1, TRANK1, TREX1, TRIM14, TRIM21, TRIM25,
TRIM26, TRIM34, TRIM38, TRIM5, TRIM56, TRIM6, TRIM69, TTC39B, UBALD2, UBE2L6, USP18, USP42, VCPIP1, WARS1, WHAMM, YEATS2, ZBTB33, ZBTB42, ZC3HAV1, ZCCHC2, ZNF107, ZNF296, ZNF600, ZNF620, ZNFX1

Down-regulated or lower (250):
ACO1, ADCY10P1, AGO1, AGTPBP1, AIRIM, AKT1S1, APOLD1, APPL2, ARB2A, ARL10, ARL2BP, ASB1, ASB13, ASPNAT, ATG2B, ATRN, B3GALT6, BCL7A, BICD2, BIVM, BLM, BORCS5, BRI3BP, BUB1B, C17orf58,
C2orf15, C2orf76, C9orf40, CAD, CARNMT1, CARS2, CASTOR1, CBX8, CCDC8, CCNF, CEBPA, CEP76, CEP78, CERK, CHEK1, CHST14, CLCN3, CLEC5A, CLN8, CMTM4, CNIH1, CNNM3, COA7, COG8, COMMD8,
COX18, COX20, CYB5D1, CYP39A1, DARS2, DCAF13, DESI2, DNAAF2, DPH5, DPY19L3, DSTN, DSTYK, DTD2, EI24, EIF3A, EIF4BP7, ELMOD2, ELP2, ERVMER34-1, FAM168B, FAM220A, FAT1, FBXO21, FBXO3, FDXACB1,
FECH, FITM2, FNDC11, FOXN3, FXN, FZD1, FZD3, GAN, GASK1B, GCLC, GET1, GID8, GLTP, GNPTAB, GOLIM4, GPATCH11, GPR34, GPSM2, GRK4, GSR, GUF1, H2AZ1, H2AZ2, HAND2, HBS1L,
HDAC2, HEATR5A, HEATR5B, HENMT1, HNRNPA0, HS2ST1, HSD3B1, HSD3B2, HSD3BP5, HSPA2, ICAM3, ICMT, IGDCC4, IGFBP1, IL17D, IMP3, INIP, IPO5, ITGAE, JMY, KAT14, KCNMB4, KCTD20, KDM1A, KIAA0232,
KLHDC2, KLHL24, KLHL36, KLHL7, KRT10, LCA5, LONRF2, LRP6, LRPPRC, LRRC20, MAN1A2, MARS2, MCTS2, MEPCE, MEX3B, MIEF1, MN1, MPP7, MRPS27, MTARC1, MTURN, MUM1, MXD4, MYCL, NAA50,
NANP, NBEAL1, NDC1, NDP, NIPAL3, NT5DC2, NUDT19, OLA1, PAGR1, PAK5, PANK1, PAQR7, PCDHA10, PCDHA11, PCYOX1, PDE5A, PET117, PLA2G12A, PLD6, PMS2, PPARA, PRADC1, PRKAR2A, PSD3, PTDSS1,
RAB4A, RABEPK, RACGAP1, RAP2A, RBMX, REEP1, RMND5A, RP11-113D6.10, RP5-850E9.3, RPA1, RPGRIP1L, RPL23AP7, RPL23AP82, RRM1, RRP8, SAMD13, SBNO1, SCAI, SDHAF3, SETD7, SH3BGRL2, SLC26A2, SLC30A5, SLC35B4, SLC35D1,
SLC39A10, SLC46A3, SLC9A7P1, SLC9D1, SMKR1, SNX30, SOCS7, SOS2, SRSF8, STOX2, STRBP, TBC1D12, TBC1D14, TDRP, TET1, TFB2M, TGFBR1, THAP11, TIMM21, TIMM8A, TMEM117, TMX2P1, TPRG1L, TTC3, TTPA,
TUBA5P, TUBB2B, TXNRD3, UBE2E3, UBE2G1, UBE4B, UQCC6, URB1, USP12, USP22, VKORC1L1, VPS37D, WDR12, WDR37, WDR5, ZFP69B, ZMYND11, ZNF318, ZNF667, ZNF77, ZNF771, ZNF778, ZNF835, ZNF850, ZNRF3

Study: GSE133221
